# Berbamine_NCI-H1573

Organism: Homo sapiens
Source: Harmonizome dataset Tahoe Therapeutics Tahoe 100M Perturbation Atlas
Set type: drug perturbation
Association: gene-drug perturbation associations by differential expression of gene following drug perturbation
Measurement: gene expression by RNA-seq

Berbamine perturbation in NCI-H1573 cell line (Tahoe Therapeutics)

Increased expression (100):
ERO1A FAM13A SCD CES1 GPRC5A FTH1 SOD2 NDRG1 FHIP1A NAMPT P4HA1 GCLC ARRDC3 LMO7 TMEM165 SPAG9 NGLY1 RICTOR IGFBP3 CAMTA1 KMT2E SMAD3 RBPJ TPD52 FNIP1
HMGCS1 PHLDA1 PCBP2 FNDC3B KDM2A PLEC SREBF2 PTEN ZNF292 SEC31A HELZ NR3C1 P4HB MSMO1 GRB10 KCMF1 SLTM PDE8A HIVEP2 PGK1 SRRM2 BIRC3 OGA UVRAG UBA6
ZNF638 ATOSA KANSL1 ZMYND8 LRP1B SUCO HNRNPU SMG1 GSK3B PER2 TNIP1 SEMA3C NPC1 EGLN3 LOC112694756 TXNRD1 NFKBIA KDM5B YEATS2 ADAM17 CYLD GNPDA1 SLMAP FRY ELL2
GBE1 ESYT2 CD55 MARK3 BAZ2A WASF2 YWHAZ MGAT5 SRP54 PTPN12 HOOK2 RUNX1 TSC22D2 KDM6A MGAT4C MED13L ARHGAP21 DSCAM PDIA3 HYOU1 ITSN2 JMJD1C AFF1 GULP1 PHF21A

Decreased expression (100):
MT2A ASPH THSD4 TMSB10 TPT1 ACTG1 CAV1 SHANK2 PDLIM5 GAPDH HSPA5 NABP1 RPL35A RPS24 MYOF INTS6 VCL PTPRM RPS3 MYL12A CCND1 FTL SEC61G RPLP1 RIMS2
IFI6 RPS25 EGFR LAMC2 RPL31 RPL37A IER3 CALM1 PDE4D SMYD3 HNRNPH1 UGGT2 ZSWIM6 SLC7A11 HSP90AA1 PTMA MAML3 RPL34 RPS27A RPS8 AREG LAMA4 MYO1E SP100 HLA-B
GM2A PHLDB2 SDC1 RPL19 SCEL RPS23 TAS2R14 S100A11 CATSPERB RPS29 NHS MT1X UQCRB CMIP FUS RPLP2 HSP90B1 RPS21 WSB1 AKR1C1 FOXP1 MIPOL1 RPL11 SRGAP1 NTSR1
ASAP1 MKNK2 SLC38A2 LPP NSUN6 SLC16A3 AGAP1 IMMP2L BRIP1 YWHAB EFNA5 SLC35F3 CEACAM6 RPL36 TEAD1 B2M ABL2 RPL23 ATP1B3 PATJ MYL12B RPS19 MTHFD2L TNS3 VDAC1
